Organism: Homo sapiens
Source: BioGRID ORCS
Library: Avana (CRISPRn, knockout, Cas9)
Format: Pool, negative selection
Genes scored: 17670
Analysis: CERES
Hit criterion: Score.2 (FDR) < 0.05
Study: Meyers RM (2017), PMID 29083409

Hits (1832):
EEF2, LUC7L3, RAN, TBC1D3C, POLR2L, KPNB1, CHAF1B, PAFAH1B1, BUB3, SARS1, VPS25, SS18L2, FARSB, PSMB3, CDC45, SNRPD1, KIF11, YRDC, RPL11, CPSF4, PSMB6, INTS11, ESPL1, PSMD7, GINS2,
CDC27, DYNLRB1, POLR2I, POLR2J, SNRNP200, PCNA, SNRPB, POLR2C, SF3B4, NUP43, RACK1, SRSF2, RPL27, COPB1, KARS1, SF3A1, ETF1, RPL23, RPS13, ATP6V0C, RPS11, CCT3, PSMA3, NIP7, BRF2,
TXNL4A, OSGEP, UTP4, CENPW, PSMD14, SMU1, POLD3, COPG1, DBR1, POLR2D, WDR82, AARS1, DPAGT1, PRELID1, RPL37, PSMB5, PSMA6, GPN2, LSM2, RNPC3, WDR43, GEMIN5, MMS22L, NCAPG, LRR1,
SAE1, SOD1, CDC123, ATP6V1F, TAF6, PRPF19, RUVBL1, RPL12, PPWD1, HAUS1, SF1, MED11, TBC1D3H, ORC6, CENATAC, GINS1, RRM2, DHDDS, YARS1, XAB2, CHMP6, RNGTT, SF3B5, RPS20, NUDT21,
RFC2, PHF5A, CDK1, CTCF, MAK16, RPS6, ZMAT2, ANAPC11, SNRPA1, MCM7, EIF3G, DNAJC17, COPS5, DHX37, TAF1C, RPS9, ANKLE2, SNRPF, CDK7, RPP21, SNAPC1, PSMC5, RPL4, TUBGCP2, SAP30BP,
DDB1, CCT4, EIF3A, SF3A2, DTYMK, DDX49, CCNA2, PMPCB, POLR3H, AIRIM, NEDD1, IK, SRSF7, CDT1, RFC3, DONSON, CLNS1A, RRM1, SBDS, EIF2S1, TRMT112, CDCA8, SPC24, CDC23, MYC,
POLR1C, POLR2A, U2AF1, SNRPD2, BUD31, NUP85, SYS1, NCBP2, RPAP1, NACA, MIS18A, SF3B3, RPA2, THAP1, FAU, SRSF3, UBL5, PPP2CA, PMPCA, SNAPC5, PDRG1, CDC20, FBL, SRBD1, NDC80,
COPS6, NSF, SUPT5H, SNRPE, PUF60, PRPF38B, MTOR, ADSL, SFPQ, TTI2, ATP6V0B, WDR18, HNRNPK, TIMM10, PRMT5, PFDN2, RPS15A, TANGO6, CLTC, PRPF31, RPL19, PRPF8, SLC7A6OS, DTL, PLK1,
POP5, TRRAP, TARS1, PCF11, SLC39A7, INTS3, UTP15, FNTB, SRP14, GPN1, METTL16, DUT, PPP1R8, BUB1B, VCP, CCND1, CDC16, DHX33, EIF3E, PELP1, ARCN1, SEC13, RPS29, INTS9, EIF3CL,
EIF3M, CHD4, CRCP, XRCC6, SDE2, NARS1, RNMT, PABPN1, SNAPC2, HSPA9, PSMB4, CDC7, EXOSC4, HYOU1, PDCD11, DDX42, RBM48, ARMC7, ZBTB11, RPS3, POLR3K, PSMA1, PSMG4, CFAP298, SNRNP70,
POLE, CDC5L, POLR2B, SEH1L, ELL, RBM22, XPO1, TTC27, DHX8, EIF3B, UBTF, RUVBL2, DYNC1I2, YJU2, RPS19, NFS1, MED30, RPL32, DDX56, HSPE1, RPS8, ZNHIT2, PRPF38A, CHMP2A, RPL18,
GPN3, POLR3A, CIAO1, SMN2, SMG6, HNRNPM, EIF1AD, DHPS, IARS1, LTO1, RCC1, YKT6, MCM5, IMP4, DAD1, SUPT6H, CNOT3, RPL3, DYNC1H1, DNM2, CPSF1, NELFB, NIFK, EIF3I, ZPR1,
TUBB, PLA2G10, RPS14, PSMA5, GUK1, SART1, PSMD6, URB1, UFD1, TOMM22, ELP3, H2BC11, WDR7, NUDC, BYSL, SSU72, ELP5, CRNKL1, ARL2, PSMA2, WDR75, RPA1, WDR74, SF3B1, THOC1,
UBR4, TBCB, RRP12, PSMD4, POLR1F, LSM7, RPL24, TRNT1, POLR1A, SNW1, RPL7A, YARS2, WNK1, SNU13, ROMO1, HARS1, SNAPC3, KCMF1, SPC25, H3C15, BCL2L1, TCP1, EXOSC8, DCTN6, SLU7,
ALDOA, TOP2A, TUBG1, DHX15, TSR1, PSMC3, WDR55, NOTCH2NLA, TINF2, RRS1, ANAPC4, CENPA, MCM4, POLR2E, NUP93, TARDBP, CLP1, AFG2B, NUP205, MAD2L2, LONP1, ACTL6A, CAPZB, PRPF6, WBP11,
RBM25, RPL9, SAP18, MASTL, MCM2, NOL10, WEE1, TNPO3, NOP14, RACGAP1, INTS1, SMC2, PDCD2, MRPL53, GMPS, QARS1, RPL14, ALG11, BIRC5, TRAPPC1, UBE2N, BUD23, RPAIN, RPS28, EIF3F,
THOC3, GINS4, CHERP, NCAPD3, MED8, BCLAF1, SON, GARS1, INTS5, TUT1, MTBP, PSMA7, LYRM4, SNRNP27, PAXBP1, KANSL3, EIF4A1, UBE2M, WDR77, PCBP1, HIRA, PSMD13, CTNNBL1, HINFP, SNRNP25,
NOP2, EIF3D, ELP6, MVD, EIF5, CKAP5, CIAO3, USP5, ERH, NUS1, RPS16, SF3A3, HAUS5, VPS41, RBM39, PSMD1, SRSF11, ARIH1, SMC3, RPN1, SRP72, GPS1, TONSL, RPLP0, ALG2,
BMS1, MARS1, POLE2, CDC37, GRPEL1, CHAF1A, PRC1, POLD1, CCNL1, MMS19, VHL, NAA50, NOP58, WDR5, GTF2A2, CTDP1, PSMB2, SDHD, NEDD8, TMED7, TRAIP, CARS1, MTREX, USP36, SF3B2,
PPP1R15B, THOC7, TRAPPC3, NOP56, GINS3, LETM1, ECD, NRBP1, TIMELESS, RMP64, DDX41, GSPT1, RSL24D1, CIAO2B, COPA, HNRNPC, PRIM1, EIF3H, RPP40, NOP16, UPF1, BANP, CDK4, DNM1L, RGPD6,
RPL10A, ATP1A1, TRAPPC4, UBC, FMC1-LUC7L2, SART3, NCAPG2, MAT2A, BANF1, ELOB, PCBP2, AHCY, UBA2, COPB2, DDX54, CUL1, MYBL2, EIF2B3, ST20-MTHFS, HNRNPH1, CCNH, PSMD3, LSM8, PMF1, RABGGTA,
PGD, IPO7, CENPN, HDAC3, EXOSC2, NOL9, DDX47, VMA22, ELP1, SNIP1, SPOUT1, SMARCB1, SMARCE1, SMG1, AFG3L2, MRPL21, EFTUD2, NUP88, DDX10, RPS12, SOD2, SKIC8, PAM16, MLST8, XRN2,
YPEL5, MRPL49, UTP20, MRPL12, KIF18A, RPS18, NOB1, SUGP1, RPS3A, MARS2, GTF3A, UROD, SNRPC, NAE1, GTF2B, CWC22, MVK, RPS24, MCM6, ZMAT5, INTS4, WDR73, RPLP2, RPS25, MRPL4,
POLR2K, NOL6, RSL1D1, ELAC2, DCTN5, PPP1R12A, MRPS5, NPLOC4, POLR3B, FBXO5, EIF6, CDC6, TRAPPC8, ACTB, SUPV3L1, MTPAP, WARS1, ZNF830, PRMT1, EXOSC6, MIS18BP1, TGS1, EIF2B2, PFDN6, RAD21,
TOMM40, RPL17, RPS17, NSMCE3, TUBGCP5, RBBP8, POLR2F, SYF2, ECT2, DDX11, SYMPK, TRIAP1, NUP133, GTPBP4, ERCC2, DNAAF10, KRR1, ANKRD49, DNAJC9, NCAPD2, CNIH4, CHORDC1, LRPPRC, HECTD1, MCM3AP,
RPL31, FOXD4, LAMTOR4, PIK3C3, IPO9, DDX23, ATP2A2, SNRNP35, TOP3A, DDX55, PSMC1, EPRS1, AHCTF1, POLR2G, KRI1, ARGLU1, CENPK, ZNF217, EIF4A3, EXOSC10, RPN2, BUD13, ACTR2, RPA3, TAMM41,
NDOR1, TPX2, PPP2R1A, KRABD5, NCAPH2, IMP3, PSMG3, USP7, TBCD, MRPL27, TICAM2, MDN1, TERF2, SEM1, TBCA, CACTIN, ATP6V1B2, TBCC, INTS7, ANAPC2, PPP1R10, NCBP1, OIP5, RBM8A, UBE2L3,
SNF8, BOP1, MCMBP, RICTOR, PWP2, RPP30, RPL8, ACTR8, SSRP1, BORA, SMC4, SDHB, 729574, CRKL, NOC3L, ATP6V1A, NAA15, MFAP1, NUDT4, NAT10, LSM3, PAF1, NUP62, SETD1A, SNRPD3,
ILF3, VPS13D, RBM28, PGS1, RPL7, RPL27A, TXN, PSMD12, RPS27A, KTI12, PPP4C, PRPF40A, INCENP, PPIL2, PSMC2, AURKB, MRGBP, EIF2B4, ABCF1, EEF1G, DARS1, PCID2, EIF4G2, MRPS23, MRPL33,
NELFA, RNPS1, TICRR, ATP6V1G1, MED26, SEC61A1, MST1, RPL13, CDCA5, TRAF2, SACM1L, KAT8, CSNK2B, POLR3D, RRN3, RBBP4, PTPN23, TTC1, RPS23, WDHD1, CHCHD1, MPHOSPH10, MED6, MED28, MED17,
CDIPT, POLR3F, URI1, ESR1, ANKRD20A2P, FOXA1, NLE1, POLA2, SRRM1, PRPF3, CDK9, HEATR1, TRAPPC11, RIOK1, RBM14, COPS8, JAZF1, VIRMA, UTP18, UXS1, NAMPT, FAM86B1, SNRPG, ITGB5, DDX18,
RPS2, NUMA1, ANAPC1, PLK4, PPP6C, PSMA4, GTF2E1, HAUS4, EP400, LAMTOR1, AFG2A, STX18, VPS28, RIOK2, GTF2E2, INTS6, RFT1, HYPK, EEF2KMT, U2AF2, KRTAP4-2, RBMXL1, RPL26, CCDC86, PELO,
SNRPB2, CCNB1, RABGGTB, IPO11, YJU2B, KRTAP5-7, ISCU, RANGAP1, EBNA1BP2, TUBGCP4, NUP155, DMAP1, CDK2, BRD4, ATP5F1B, CDK11A, PPP1R2, PAK1IP1, ALG14, TIMM13, PSMC6, LSM6, COASY, ATF4, CDCA3,
PI4KA, SASS6, NVL, SIN3A, UBR5, VPS51, EXOSC5, GBF1, H2AC12, RPL36, HAUS6, ATP6V1E1, MRTO4, UQCRH, CHMP7, MRPS21, NBPF3, SRSF1, GNL2, RBBP6, NDUFAB1, SNRNP40, COX7C, NPAT, NMD3,
KCTD10, PHB1, NXF1, PHAX, DDX20, EEF1B2, RRP7A, SBNO1, PSMG2, NUTF2, ZNF407, CWF19L2, UTP11, CIAPIN1, KRT10, RPL18A, IARS2, ZNF317, SRSF10, WDR24, NUP160, RPL6, RPS5, TFRC, MRPL10,
ZBTB17, EWSR1, DENR, GEMIN6, POTEG, ALG1, STX5, UQCRFS1, ESS2, TRAPPC5, PPIH, TOPBP1, THAP11, HNRNPU, MEPCE, MIOS, KLC2, NDUFS5, TTI1, KIF23, PPIA, MED22, CPSF2, TAF7, CCT2,
RTTN, PES1, CPSF3, NOC4L, GEMIN4, CENPT, IPO13, VMA12, SMG5, HSD17B12, PDAP1, RRAGA, EPOP, NUDCD3, PC, PSMD2, THOC5, BRIX1, SKP2, EEF1A1, TAF8, PSMG1, VARS1, NOP10, CEP192,
HSPD1, CDAN1, DNAJC8, GOSR2, SUMO2, FBXW11, AURKA, RPL38, AAAS, ATP5F1C, SRFBP1, HAUS8, RPL37A, INTS12, GGTLC2, CAP1, NCKAP1, ILF2, LSG1, STRAP, MYBBP1A, SRP54, RBM19, ATP5MF, NAA35,
NHP2, TMA16, ATP5ME, PSTK, NUP98, ISY1, POLR1E, PRELID3B, GRWD1, SDHC, PLRG1, NAGLU, GTF2H1, COG3, MRPL18, CTU2, CCT5, METTL14, CENPH, SETD2, CSE1L, DPH3, RAE1, ZFP69B, CSTF3,
EARS2, CNOT9, SENP6, COPS4, MRPL41, PPAN, CMPK1, MOCS3, ZNF492, ZMIZ1, RMI1, MRPL43, MRPS16, ATL2, RPL5, NUP153, DDX24, EXOC4, WDR1, RBAK-RBAKDN, NUBP2, CHMP5, OR4F4, MNAT1, UPF2,
POLR1H, POLR2H, HSPA5, UTP3, NFYC, NMT1, PFN1, FARSA, EXOSC3, TPR, METTL3, BRPF1, MEAF6, APC, SRP68, RTCB, TARS2, EIF2B1, AK6, HAUS3, LIN54, EIF4E, CYCS, NCAPH, RBM42,
MRPL16, NAPA, TAF5, NSA2, EIF3L, MRPL57, MRPL45, NDUFAF8, ACTR1A, ELOA3BP, HARS2, KRTAP4-7, COPS3, UBAP1, NSMCE1, COPZ1, ZNF207, ANKRD17, MED29, PPP1CA, NRDE2, PSMC4, AP2S1, U2SURP, SRRT,
SMNDC1, ZC3H18, DNAJC11, DDOST, FCF1, ZNF559, MAU2, FEN1, EIF4G1, H2BC13, NUP107, MED1, PREB, RFC5, NUP214, RBX1, SPCS3, WDR70, RPL35, PHB2, FIP1L1, GAPDH, ESF1, NOP9, COG1,
PSME1, INS, DBF4, GTF3C6, SCFD1, TIMM44, TUBGCP6, SEPHS2, TACC3, PNKP, TSG101, TCOF1, ZNF816-ZNF321P, ACIN1, GNB1L, TSC22D2, GTF2F2, AKIRIN2, NDUFB6, RNF4, CFAP20, BRAT1, LRRC37A3, DHX16, FDPS,
RINT1, INTS10, RBBP5, SPDYE2, PPAT, SF3B6, LCE1C, PTPMT1, MRPS11, TUBGCP3, ANAPC5, PPARGC1B, PET117, SP2, SLC7A5, THG1L, PIK3CA, MRPS24, CYC1, BIRC6, FNTA, MRPS22, H2BC14, RPL15, EMC3,
BCAR1, RPTOR, CLK2, OR5K2, AGAP6, UBA3, RANBP1, ZNG1C, FDFT1, ACO2, TTC4, CSTF1, NUCB1, NDUFA6, MED21, XRCC3, CCAR1, PKM, CFDP1, SIGLEC14, CCT6A, SPTLC1, PNPT1, EMC7, MED10,
TSEN2, AQR, NOP53, CXXC1, NDE1, TFAP2C, NPIPA1, LSM12, GTF2A1, POLD2, BUB1, WDR3, KAT6B, GATA3, URM1, SLC39A10, NOC2L, TMEM258, GPX4, SNAPC4, MRPL14, SDC1, RPAP2, UBE2I, CAMLG,
RAD51D, COQ4, UMPS, COG7, ZNF574, TRPS1, TRPM7, RPSA, FXN, SFSWAP, DR1, NUF2, RMND5A, CFD, VMP1, MED18, YBX1, TNNT2, WDR12, FERMT2, FAM25G, UBE2H, GSTT2B, POP7, DCTN4,
H2AC4, USPL1, H3C13, LGALS3BP, FOXK1, BOLA2, RBM17, NDC1, ANAPC15, GLRX3, MED9, RPF1, GTF2H4, NBAS, CMTR1, LINC03124, PRKRA, POGZ, DHX9, SKA3, RCL1, ABCE1, DDX59, TFIP11, METTL17,
ICE1, CHCHD4, FECH, SEC61B, PPIL1, DHFR, NDUFA2, TBL1XR1, SLC20A1, YY1, SAP130, ZNF236, METAP2, ZBTB35, ELOA, GNL3, TSEN54, NRF1, NUBP1, HAMP, SRRM2, LARS1, EIF5A, PTAR1, POLR3E,
AARS2, DDX27, UBA52, NFRKB, GRB2, SRCAP, SCAP, PXN, YEATS2, YEATS4, DDX19A, CTR9, RPL17-C18orf32, ADSS2, SERBP1, KNTC1, NDUFS3, ZMYND8, SLC35B1, PSMB1, RUMY2, MUS81, LSM4, BRF1, SGO1,
RRP15, MRPL2, IFT70A, OR11H1, MTERF4, ZW10, BRCA1, RNF103, SHQ1, P3H4, AAMP, AP2M1, DNM1, STAT5A, NUP35, COX10, FLOT1, MRPL15, DCTN3, LAMTOR3, RAD9A, CTPS1, ZNHIT3, ZBTB7A, CSNK1A1,
FOXM1, BAP1, ANKRD36, ATIC, KCNA10, RPS7, TADA3, COG4, PFAS, TMED2, ITGAV, ADAT2, NKAPD1, SPCS2, TUBB8, ZNG1B, OGDH, CINP, H1-4, COX17, POLR1B, KIN, XPO5, RANBP2, WDR83OS,
PPP2R3C, SRP19, MRPL34, CEBPZ, SFR1, COPS2, FAM32A, COX6C, SUPT16H, FNBP4, SETDB1, SLC2A1, MRPL32, RDM1, GFER, H2AZ1, USE1, DDX46, HNRNPL, VOPP1, TADA2A, TKT, PPA1, VARS2, FDXR,
NOM1, CEP131, NDUFA11, TELO2, KANSL2, INTS14, TMSB10, IFITM3, PTCD3, GTSE1, H2BC4, MRPS10, DHODH, PCDHA4, TBL3, VPS33A, ZNF676, RHOQ, REV3L, DOLK, MRPL39, PRPF4, QRICH1, HLA-C, PRKRIP1,
ZNF638, LIMS1, GEMIN7, H2BC18, EXOC3, WDR26, PSMD8, ICE2, ZRANB2, TSPYL5, EXOSC7, PAGR1, CNOT1, SARNP, DOHH, DNAAF5, TRIP12, RSAD1, CCDC174, STARD7, HNRNPR, VPS18, SRSF6, RBM4, SNX32,
HMGN2, MRPS9, CRLS1, NPAS4, LDB1, GRHL2, CHMP4B, MICOS10, MIS12, TMED8, GLRX5, DPF2, MED4, PLGLB2, NCOA4, DSN1, MKRN1, SPDL1, PHF12, H2AC8, TLN1, PTBP1, RPLP1, TAF1B, GTF2H2C,
SGF29, FARS2, CPSF6, ANAPC13, FRG2, RAD51, E2F6, ACLY, MCM3, RPS15, FOSL2, COG8, ARMC5, NPEPPS, ABHD15, GTF3C2, NUCLEOLIN, ISCA2, ARGFX, STRIP1, SDHAF2, SCNM1, USF2, PTK2, PPP1R7,
PPY, NDUFB8, EMC1, PRAMEF6, ZNF468, BCAS2, TIPIN, DCTN2, RPE, PDE4DIP, DCLRE1B, CDC42, PPIE, MRPS35, ATP5PB, PAICS, FBLIM1, WDR54, HMGCS1, EP300, TFAM, PRRC2A, GRSF1, TMEM235, HMGB1,
IFITM2, CLSPN, ATP6V1H, NAA20, TEDC1, MTRNR2L8, RBM33, USP17L5, PSMD11, GLE1, TIMM23, CDC42SE1, KRTAP10-9, RPL34, PFDN4, TXNRD1, POLR3C, JMJD6, MYO1H, BIRC2, SLC39A5, VPS35, NFYB, RPP14, H2BC3,
SSBP3, FTSJ3, PDPK1, CYP2A13, RTN4IP1, ACTR10, H2BC6, ZFP57, NIPBL, UFM1, CEP85, BCL6, SEC63, ORC1, MRPS6, LRRC37B, COX15, PYM1, MINDY1, TXNL4B, MRPL35, CDK13, FIS1, GMPPB, NAF1,
NHLRC2, SAMD4B, ERCC3, ELP2, SDF2L1, ZNF696, FPGS, PFDN1, MRPS34, PSD4, NOL12, RIC1, ARMC6, TOMM20, NBPF11, BRMS1, SLC25A10, MRPS7, PAPOLA, HAPSTR1, YAE1, DNAJA3, EFL1, RPRD1B, RPL23A,
COX5B, KAT5, LENG8, TSEN34, PCGF3, GALP, CHCHD2, UBQLN4, SLC4A7, RAD17, ZNF763, HAP1, ENO1, MAGOH, SMG7, SNRPA, PSMB7, TOE1, CTU1, OLFML3, SMC5, STIL, RPL36AL, AHCYL1, CUL2,
GPR61, BARD1, ANKRD54, ZNF253, TUBA1C, GTF3C1, AGAP5, PNN, SCAF1, TCERG1, WBP1, HSCB, GJA3, HMGCR, MRPL37, RAD54L, ATP1B3, DDX51, UQCRQ, AAK1, HSF1, FAM133B, ATP5F1E, LST1, SRPRB,
NOL8, EPN3, ZNF511, ATP5F1D, PPP1R11, COA7, GPATCH1, EXOSC1, PABPC1, MED25, KDM2A, NFKBIE, INTS2, GCN1, ADNP, EIF2S2, UQCRC1, STIMATE-MUSTN1, PPP1CB, SMG8, WTAP, H2AC20, ACTR6, RNF14, CHLSN,
OR1J1, DRG1, PKMYT1, SEC62, CEP43, MANF, USP8, TPP2, CHMP1A, DRAP1, TTK, ANXA11, STON1-GTF2A1L, MRPL17, DDX21, PPP6R3, NOL7, MRPS14, ARHGAP23, KMT2D, PITX1, NUTM2B, CBLL1, UNC50, KDM8,
RPS19BP1, PRAMEF5, ZNF687, RNF40, TEKT2, TRNAU1AP, NCOR2, GAS2L2, PARS2, TPI1, RPF2, COMMD8, NOA1, YTHDC1, HNRNPA2B1, ATP5PF, ZNF254, PTPA, HSPE1-MOB4, FCGR1BP, SCYL1, TEFM, RAB6A, MRPL50, BRD8,
SLC25A26, OR4F21, PPM1E, ALG1L1P, ADRM1, SRSF5, SLC25A3, RGP1, SPMAP2L, DIS3, MRPL24, GPAT2, COXFA4, ABHD17A, GOLGA8K, RBM15, RCC1L, ZFR, CHTOP, RNF20, LINC02875, SURF6, ARPC4, WDR25, SDHA,
WBP1L, TMEM240, NDUFC2, FGF10, BET1, OR2T3, STRN, GNG13, DLG5, HSPA14, MRPS31, CHRND, ANKRD11, ZFC3H1, TRIM49C, SPDEF, AQP7, CSDE1, H2BC10, LYSMD1, PTRH1, MAPKAP1, METAP1, WDR48, NDUFB9,
HNRNPUL2, XKR7, XYLT2, ADD2, ANLN, POP1, PIK3R2, ZCCHC9, LTV1, PALM2AKAP2, CACNA1G, SLC29A2, SLAIN2, BNIP1, SLC25A28, GET3, GGT1, CLASRP, SEC16A, PRORP, MSTO1, OSTC, PPP4R2, CFL1, SRPRA,
CCDC59, ARF4, ORC5, RPL7L1, MRPL51, CFB, RAB1B, LIAS, CCT8, PYROXD1, ALYREF, MRPL19, NUP54, C3orf38, C6orf15, PGAM1, RAC1, EIF1, PEF1, H2AC13, MRPS12, XRCC1, H2AX, CNOT2, DIDO1,
SAMM50, PWP1, KLHL11, CCP110, RPIA, CEPT1, TBC1D3B, NPIPB5, SULT1A4, BTAF1, CHKA, OR4K1, OR2A4, GSDMA, MRPL20, SEPHS1, FAM120A2P, DDX6, PABIR1, MRPL9, MRPL46, PRDM10, RPAP3, SDHAF1, EIF4B,
OGFR, CCS, TRA2B, TEX10, TUSC3, OR1D2, TTF2, NFYA, ATP6V0D1, TESK1, RNF8, PREP, ZNHIT6, BDP1, ABHD11, CAD, NDUFA8, ADPRS, PROCA1, CNP, CPOX, ZWINT, ELP4, TIMM22, COQ2,
LAMTOR2, ASH1L, HAPLN2, OR7A10, CRIPTO, DERL2, GGPS1

Screen: Cell-essential genes in EFM-19
To identify gene hits at an FDR < 0.05, ORCS estimated FDRs for the CERES Avana dataset using customized gold-standard positive and negative sets of genes. The custom positive set included genes essential in at least 90% of cell lines in both the CERES Avana dataset (PMID:29083409) and the 10 lines included in Bertomeu et al. (PMID:29038160). The custom negative set included genes essential in zero cell lines from one of the two datasets and in <=10% of the other dataset.
Cells: EFM-19 (Breast Cancer Cell Line)
Setup: Timecourse, 21 Days
Phenotype: cell proliferation
